EHD1
Homo sapiens, Harmonizome dataset LINCS L1000 CMAP CRISPR Knockout Consensus Signatures

EH-domain containing 1. This gene belongs to a highly conserved gene family encoding EPS15 homology (EH) domain-containing proteins. The protein-binding EH domain was first noted in EPS15, a substrate for the epidermal growth factor receptor. The EH domain has been shown to be an important motif in proteins involved in protein-protein interactions and in intracellular sorting. The protein encoded by this gene is thought to play a role in the endocytosis of IGF1 receptors. Alternatively spliced transcript variants have been found for this gene. [provided by RefSeq, Sep 2013] (NCBI Entrez Gene Database, 10938)

Link: https://ncbi.nlm.nih.gov/gene/10938
Set type: gene perturbation
Association: gene-gene associations by differential expression of gene A following perturbation of gene B
Measurement: gene expression by L1000 assay

Increased expression (250):
THBS2, LCN2, THBS1, HTRA1, CXCL8, CTSD, PRKAR2B, HSPA2, MAL, INHBA, ATF3, BEX4, FABP5, POLR2D, BTK, LSP1, CLTB, TFRC, STMN2, NPIPB3, LGALS3BP, MEN1, SGCE, BAMBI, DOK5,
COG7, CHAC1, SCGB2A1, COL11A1, BAX, LRRC15, GPR137B, C14orf132, VNN1, CEMIP, PECR, AOC1, PPIF, MFAP5, LRRC8D, DDX11, BCL2A1, CARMIL1, STK10, KRT23, SERPINA5, BPHL, FST, PYCARD, PI3,
TREM1, KLF6, DSP, UGT2B28, MME, PDZK1IP1, RAB11FIP1, CFB, SST, F3, S100A7, MVP, STAT3, PELI1, IFRD2, SPON1, KLK6, L1CAM, HMGA1, PXDN, IER5, MUC16, GOLT1B, IL1R1, SWAP70,
KLK10, LEFTY1, AZGP1, AZIN1, TUBB2B, CALB1, CXCL12, MAFF, PFKFB3, TMEM176A, TFPI2, MMD, EVI2A, IPO13, ASS1, SLPI, COL10A1, MYRF, IFI27, SOX10, F2RL1, TWIST1, BEX1, EPYC, S100A9,
GALNT14, CD37, EIF5, MUC5AC, CD74, APLP1, FABP7, PCSK1N, HSPA6, VNN2, DHRS9, SPINK1, IVNS1ABP, CYP17A1, ATP6V1H, HNRNPAB, BMP7, HEY1, CCL20, SHB, ZMAT3, ADM, ZIC1, SYBU, TRAPPC6A,
CALR, TPM4, ETFB, BICC1, BTF3P11, HSPA1A, MMP3, AEBP1, TIMP2, MIA, ARL4C, PITX3, GADD45A, GFRA1, PLP1, IL1R2, PSMB9, EDN1, SPRR3, ERAP2, AHNAK2, UCHL1, FXYD2, S100B, CDKN1A,
TLR4, UMOD, HOXB2, AK4, CYBA, ITM2C, C5AR1, ASCL1, SEMA5A, DEFB1, HOXB6, HMGCS1, HILPDA, ITGAM, SAMSN1, GLDC, NPTX2, DIPK1A, SLC7A7, CYTIP, RUVBL1, PPP1R1A, EIF4EBP1, CRYAB, PTGER3,
PROM1, SUGCT, EHHADH, LYPD1, MYH10, SIRPA, JPT2, PPP1R15A, IL17RB, CSNK2B, PEG10, TAGLN3, CLIP2, DNAJC6, ISG15, MREG, COMP, TMEM176B, RIPK2, MOXD1, DDIT4, PTPRC, LGALS4, SRPX2, PAPSS2,
GUSBP3, RAP1B, UBE2L6, OLFML2A, SLC67A1, ECH1, MX2, ABHD11, AK5, SERPINB1, DDIT3, NAMPT, FGF1, TNIP1, DCTPP1, SEMA3B, FBLN5, MMP19, RNF125, PLLP, C3, MXRA5, HOXB7, BNC2, SDC2,
RGS10, GCH1, IFNGR1, GPM6B, KDELR3, PHLDA1, FMO1, SLC1A1, EEF1A2, POLDIP2, TNFSF4, SOD2, PNRC1, ALB, RGCC, EIF5A, SLIT1, FAM30A, SSPN, AHR, SPINT1, TIMM9, BCAT1, ATP2B2, DHCR24

Decreased expression (249):
GNA11, HOPX, OLFM4, AGR2, TBX3, LSM5, MGP, LGALS1, SLC24A3, EFNB2, PBX1, ID1, HBB, ACTC1, PRDX2, KRT18, AMH, ACTA1, GZMA, TACSTD2, NFIB, CST3, C1QB, TPSAB1, COL4A5,
PAN2, ADGRF5, MAN2A1, PCP4, NDNF, SVIL, ACSL5, ELP1, CREB3L2, TBL1X, MAOA, DIO2, COL4A6, NOTCH2, APLP2, IGF1, KANK2, TSPAN7, ARL4A, DHRS11, GANAB, POLR1D, PDLIM3, MYH11, MYO5C,
AQP1, GET1, CPA3, PPP3CA, DNMBP, DMBT1, RERE, MAGEB2, SCGB1A1, GRB14, ADCY9, MXRA7, ODC1, LMO3, MAT2A, KBTBD11, ZBTB18, FGF13, XK, GATA2, LUC7L3, SPEN, CXCL9, THAP12, ENTPD4,
DES, PLPP1, TGM2, CHN1, DLG5, OTUD3, TTN, VWF, BMI1, TBL1XR1, NR2F2, SLC37A4, HS2ST1, PAFAH1B1, CHRDL1, PMP22, MS4A6A, AKR7A2, PDGFC, GZMB, NFATC3, CHKB, TIA1, PRF1, RAD23B,
ECHDC2, MYH3, ZNF185, PKIG, KCNAB1, DCLK1, AGPAT5, ZBTB16, CPS1, BNIP3, CCND2, KDM5A, GALNT7, CHPT1, HHEX, CCL19, GRIA2, ATP8A1, NKX3-1, GALC, EDRF1, MYL1, CTSH, ANOS1, EPB41L4B,
C1orf115, DESI1, PLPP3, ADIRF, CXCL13, PLCB3, UNC13B, SLCO1B3, PLA2G2A, ALDH1A2, DIXDC1, ELAPOR1, LMNB2, ABCB6, AXL, SLC6A8, ANGEL2, RANBP1, GLG1, CDS1, CAV1, SPARCL1, YBX3, PTPN4, GNG10,
PIK3C2B, CDK13, GRK5, ADRB2, SPTBN1, MIOS, PDE2A, GPD1L, PRKCZ, KLHL41, MEF2C, CRYBG1, RBPMS, CROCCP2, NES, MALL, TMSB15A, PROCR, BAD, ACTB, ZZEF1, SLC39A6, FOXF1, UBR4, MLEC,
NUMA1, SFTPA2, RRAGA, PLAGL2, NPC2, TRIM44, CD163, GREB1, CCL5, CFD, CHD9, NCOA1, FSTL1, RBL2, CAMKK2, SLC33A1, METRN, MEX3D, PDE4D, INPP4A, HIC2, CCNL2, HMG20B, ZNF532, CKM,
SIDT2, CYFIP1, KIF20A, ARL5A, TFPI, JCHAIN, MTCL1, TNNC2, PPA2, CD302, MACROD1, SUB1, HERPUD1, PMS1, CSRP3, A2M, ABHD17A, GPATCH8, VBP1, DVL1, ADARB1, CDK5RAP3, SLC15A2, CCL21, DPY19L1,
TIMELESS, MYL6B, CCL18, TCF4, ALDH7A1, PDLIM1, YAP1, TCFL5, EMP3, THYN1, PIN1, NDRG3, TMEM106B, SFTPD, GOLGA8A, SYCP2, C4BPA, HDHD5, HMGB3, LGALS3, PAK1, SFTPC, CADPS2, SMARCA4
